# BRD-A15079084_phorbol-12-myristate-13-acetate (PMA)_A673_6.0_h_10.0_um

Organism: Homo sapiens
Source: Harmonizome dataset LINCS L1000 CMAP Signatures of Differentially Expressed Genes for Small Molecules
Set type: small molecule perturbation
Association: gene-small molecule associations by differential expression of gene following small molecule perturbation
Measurement: gene expression by L1000 assay

Increased expression (81):
- TNFRSF12A (TNF receptor superfamily member 12A)
- GAL (galanin and GMAP prepropeptide)
- PF4 (platelet factor 4)
- LIMA1 (LIM domain and actin binding 1)
- MIR22HG (MIR22 host gene)
- COL11A1 (collagen type XI alpha 1 chain)
- CDKN1A (cyclin dependent kinase inhibitor 1A)
- 1060P11.3
- TIPARP (TCDD inducible poly(ADP-ribose) polymerase)
- MMP1 (matrix metallopeptidase 1)
- MMP3 (matrix metallopeptidase 3)
- ATF3 (activating transcription factor 3)
- FOSL1 (FOS like 1, AP-1 transcription factor subunit)
- SPON1 (spondin 1)
- GPATCH8 (G-patch domain containing 8)
- IER3 (immediate early response 3)
- BMP2 (bone morphogenetic protein 2)
- FBLN1 (fibulin 1)
- PTPRZ1 (protein tyrosine phosphatase receptor type Z1)
- FKBP11 (FKBP prolyl isomerase 11)
- TESC (tescalcin)
- SPTLC2 (serine palmitoyltransferase long chain base subunit 2)
- TPSB2 (tryptase beta 2)
- XIST (X inactive specific transcript)
- ID1 (inhibitor of DNA binding 1)
- DUSP1 (dual specificity phosphatase 1)
- PHLDA1 (pleckstrin homology like domain family A member 1)
- CASK (calcium/calmodulin dependent serine protein kinase)
- MCL1 (MCL1 apoptosis regulator, BCL2 family member)
- CD36 (CD36 molecule (CD36 blood group))
- EGR1 (early growth response 1)
- GPX2 (glutathione peroxidase 2)
- MDK (midkine)
- TPBG (trophoblast glycoprotein)
- EZR (ezrin)
- MAFF (MAF bZIP transcription factor F)
- EPHB2 (EPH receptor B2)
- GGH (gamma-glutamyl hydrolase)
- CD55 (CD55 molecule (Cromer blood group))
- GDF15 (growth differentiation factor 15)
- FOSB (FosB proto-oncogene, AP-1 transcription factor subunit)
- LAMC1 (laminin subunit gamma 1)
- CPA3 (carboxypeptidase A3)
- ADORA2B (adenosine A2b receptor)
- ABHD6 (abhydrolase domain containing 6, acylglycerol lipase)
- IFITM1 (interferon induced transmembrane protein 1)
- RALGDS (ral guanine nucleotide dissociation stimulator)
- TFAP2C (transcription factor AP-2 gamma)
- INPP1 (inositol polyphosphate-1-phosphatase)
- GREM1 (gremlin 1, DAN family BMP antagonist)
- KLK6 (kallikrein related peptidase 6)
- JUND (JunD proto-oncogene, AP-1 transcription factor subunit)
- ZBTB18 (zinc finger and BTB domain containing 18)
- DUSP2 (dual specificity phosphatase 2)
- TFPI2 (tissue factor pathway inhibitor 2)
- PHLDA2 (pleckstrin homology like domain family A member 2)
- EGFR (epidermal growth factor receptor)
- JUNB (JunB proto-oncogene, AP-1 transcription factor subunit)
- MMP12 (matrix metallopeptidase 12)
- PPP1R15A (protein phosphatase 1 regulatory subunit 15A)
- C6orf62 (chromosome 6 open reading frame 62)
- PIK3C3 (phosphatidylinositol 3-kinase catalytic subunit type 3)
- RNASE1 (ribonuclease A family member 1, pancreatic)
- HES1 (hes family bHLH transcription factor 1)
- RRS1 (regulator of ribosome synthesis 1)
- RCAN1 (regulator of calcineurin 1)
- DUSP5 (dual specificity phosphatase 5)
- CA2 (carbonic anhydrase 2)
- RGS2 (regulator of G protein signaling 2)
- EGR2 (early growth response 2)
- IL7R (interleukin 7 receptor)
- LY6E (lymphocyte antigen 6 family member E)
- AREG (amphiregulin)
- TCF4 (transcription factor 4)
- S100A2 (S100 calcium binding protein A2)
- TPSAB1 (tryptase alpha/beta 1)
- KLF4 (KLF transcription factor 4)
- TNC (tenascin C)
- MMP13 (matrix metallopeptidase 13)
- PPBP (pro-platelet basic protein)
- MMP10 (matrix metallopeptidase 10)

Decreased expression (58):
ITGB1BP1, PTGER4, CSRP1, PCYOX1, CPNE3, ACSL3, PLCB3, RARRES1, LPL, AARS1, CEP15, COBL, SDC2, CETN2, MT1F, C1orf115, PROM1, SLC2A6, DHRS1, NUPR1, FAM111A, RIOX2, PCSK1, MAF, MAFB,
CHMP4A, RNASE4, CAST, C7, DDX3Y, PDZRN3, PHYH, PPL, RFX5, NAV2, SVIL, RPS4Y1, OSBPL1A, LPIN1, PRUNE2, FBP1, PAFAH1B1, TLR4, SH3YL1, RPL10, C3, GABRP, PLS3, PRKACB, ATP2A3,
PAPSS2, CCDC92, TCF7L2, ABAT, HSD17B6, FABP4, SLC6A14, KRT7
